# CPC014 NEU 24H-BRD-U25771771-10.0

Organism: Homo sapiens
Source: Enrichr library LINCS L1000 Chem Pert
Set type: genes differentially expressed after treatment with a drug or compound
Resource: https://clue.io/

Up-regulated or higher (114):
- GABRP (gamma-aminobutyric acid type A receptor subunit pi)
- EIF4E2 (eukaryotic translation initiation factor 4E family member 2)
- SPPL2B (signal peptide peptidase like 2B)
- RNASEH2A (ribonuclease H2 subunit A)
- SSTR3 (somatostatin receptor 3)
- ZSCAN16 (zinc finger and SCAN domain containing 16)
- PPP1R14B (protein phosphatase 1 regulatory inhibitor subunit 14B)
- CREB3L1 (cAMP responsive element binding protein 3 like 1)
- PLSCR4 (phospholipid scramblase 4)
- CRY2 (cryptochrome circadian regulator 2)
- PLXNB1 (plexin B1)
- SLC27A3 (solute carrier family 27 member 3)
- KIRREL1 (kirre like nephrin family adhesion molecule 1)
- MVB12B (multivesicular body subunit 12B)
- DPF2 (double PHD fingers 2)
- ALDH18A1 (aldehyde dehydrogenase 18 family member A1)
- LDB3 (LIM domain binding 3)
- APBB2 (amyloid beta precursor protein binding family B member 2)
- ZNF84 (zinc finger protein 84)
- EPB41L3 (erythrocyte membrane protein band 4.1 like 3)
- GNL3L (G protein nucleolar 3 like)
- PLXDC1 (plexin domain containing 1)
- LPGAT1 (lysophosphatidylglycerol acyltransferase 1)
- C1QB (complement C1q B chain)
- SLC38A7 (solute carrier family 38 member 7)
- ERC2 (ELKS/RAB6-interacting/CAST family member 2)
- ZNF839 (zinc finger protein 839)
- AQP1 (aquaporin 1 (Colton blood group))
- RFX1 (regulatory factor X1)
- GPR31 (G protein-coupled receptor 31)
- RIMS2 (regulating synaptic membrane exocytosis 2)
- ERG28 (ergosterol biosynthesis 28 homolog)
- RBM15B (RNA binding motif protein 15B)
- RFPL2 (ret finger protein like 2)
- POLR3F (RNA polymerase III subunit F)
- SRPK3 (SRSF protein kinase 3)
- CRTC3 (CREB regulated transcription coactivator 3)
- ITCH (itchy E3 ubiquitin protein ligase)
- HSPH1 (heat shock protein family H (Hsp110) member 1)
- ZZZ3 (zinc finger ZZ-type containing 3)
- ANXA2P1 (annexin A2 pseudogene 1)
- PLS3 (plastin 3)
- CBR3 (carbonyl reductase 3)
- PODXL (podocalyxin like)
- RPL18 (ribosomal protein L18)
- ZNF586 (zinc finger protein 586)
- ZRSR2 (zinc finger CCCH-type, RNA binding motif and serine/arginine rich 2)
- ZYX (zyxin)
- PLSCR2 (phospholipid scramblase 2)
- KCNK7 (potassium two pore domain channel subfamily K member 7)
- RPL31 (ribosomal protein L31)
- ANXA2P2 (annexin A2 pseudogene 2)
- SRGN (serglycin)
- LAMA5 (laminin subunit alpha 5)
- BBS4 (Bardet-Biedl syndrome 4)
- CLDN7 (claudin 7)
- ATG10 (autophagy related 10)
- MIF (macrophage migration inhibitory factor)
- GDI2 (GDP dissociation inhibitor 2)
- POLR1HASP (POLR1H antisense, pseudogene)
- RHOV (ras homolog family member V)
- DDX3X (DEAD-box helicase 3 X-linked)
- FCHSD2 (FCH and double SH3 domains 2)
- ATP2B2 (ATPase plasma membrane Ca2+ transporting 2)
- SLC29A1 (solute carrier family 29 member 1 (Augustine blood group))
- BCL10 (BCL10 immune signaling adaptor)
- H3C8 (H3 clustered histone 8)
- GTF2H2B (general transcription factor IIH subunit 2B (pseudogene))
- KCNJ12 (potassium inwardly rectifying channel subfamily J member 12)
- NOLC1 (nucleolar and coiled-body phosphoprotein 1)
- NRG1 (neuregulin 1)
- SLC22A5 (solute carrier family 22 member 5)
- KLHL21 (kelch like family member 21)
- SQLE (squalene epoxidase)
- PLP1 (proteolipid protein 1)
- NAP1L1 (nucleosome assembly protein 1 like 1)
- SLC30A10 (solute carrier family 30 member 10)
- AHNAK (AHNAK nucleoprotein)
- ZP2 (zona pellucida glycoprotein 2)
- ZNF93 (zinc finger protein 93)
- CTRB2 (chymotrypsinogen B2)
- SLC22A1 (solute carrier family 22 member 1)
- ITGA2B (integrin subunit alpha 2b)
- TFB2M (transcription factor B2, mitochondrial)
- INHBE (inhibin subunit beta E)
- ZNHIT1 (zinc finger HIT-type containing 1)
- ATP2C1 (ATPase secretory pathway Ca2+ transporting 1)
- DUT (deoxyuridine triphosphatase)
- ZPBP (zona pellucida binding protein)
- HSPA13 (heat shock protein family A (Hsp70) member 13)
- ZZEF1 (zinc finger ZZ-type and EF-hand domain containing 1)
- ZSCAN12 (zinc finger and SCAN domain containing 12)
- SLC3A2 (solute carrier family 3 member 2)
- ARRB2 (arrestin beta 2)
- POP5 (POP5 ribonuclease P/MRP subunit)
- CROCC (ciliary rootlet coiled-coil, rootletin)
- HEMK1 (HemK methyltransferase 1, mitochondrial release factors N(5)-glutamine)
- SOD2 (superoxide dismutase 2)
- SYK (spleen associated tyrosine kinase)
- VIPAS39 (VPS33B interacting protein, apical-basolateral polarity regulator, spe-39 homolog)
- FBLN1 (fibulin 1)
- HUS1 (HUS1 checkpoint clamp component)
- ZNRF4 (zinc and ring finger 4)
- SPN (sialophorin)
- IGFALS (insulin like growth factor binding protein acid labile subunit)
- ABCA1 (ATP binding cassette subfamily A member 1)
- AGO2 (argonaute RISC catalytic component 2)
- BCKDK (branched chain keto acid dehydrogenase kinase)
- SRC (SRC proto-oncogene, non-receptor tyrosine kinase)
- FCGR2C (Fc gamma receptor IIc (gene/pseudogene))
- SPINK2 (serine peptidase inhibitor Kazal type 2)
- PLXNA1 (plexin A1)
- STUM (stum, mechanosensory transduction mediator homolog)
- DICER1 (dicer 1, ribonuclease III)

Down-regulated or lower (93):
ARHGAP33, GP1BA, EEA1, CNOT6, CLTCL1, AICDA, PLSCR1, QTGAL, CASP3, BTG3, VPS51, GINS2, AGTR2, CHRDL1, CALR, NOP14-AS1, ZNF821, BIRC3, NR3C1, GNB5, DSN1, QPCTL, CSPG5, IL1R2, ASPH,
CIAPIN1, ERLIN1, EIF5A, TGFB2, GYG2, NR2E3, CD3E, STAMBP, DPY19L2P2, CR2, DNAH17, NOX4, KLHL20, MTFR1, KNOP1, FKBP14, TWF2, CALM1, SRC, HBB, ABCF2, ZWILCH, ECPAS, GAPDH, CYP1A1,
DYRK2, PVR, HTR2C, AOX1, CLEC7A, PVALB, ALDH4A1, ABCC3, DCAF11, TLR5, DNPH1, APOOL, ZSCAN5A, EAF2, CALU, NAV2, DPYD, SLC35F2, NAXD, TPD52L2, DECR2, ELAC2, NR3C2, ANK1, HMBS,
ZNF512B, ARHGAP32, CNOT4, ACKR4, CREB1, ZSWIM1, KIR3DX1, APOE, LHFPL6, ARPP19, RALB, FBXO40, CD40, EPS8, H2BC12, SENP6, PROM1, CRIPT
